# BRD-K34954550

Organism: Homo sapiens
Source: Harmonizome dataset LINCS L1000 CMAP Chemical Perturbation Consensus Signatures
Set type: small molecule perturbation
Association: gene-small molecule associations by differential expression of gene following small molecule perturbation
Measurement: gene expression by L1000 assay

Increased expression (144):
- FHL2 (four and a half LIM domains 2)
- SGCE (sarcoglycan epsilon)
- RNASEH1 (ribonuclease H1)
- CTNNAL1 (catenin alpha like 1)
- MYC (MYC proto-oncogene, bHLH transcription factor)
- HNRNPK (heterogeneous nuclear ribonucleoprotein K)
- ARID5B (AT-rich interaction domain 5B)
- ETV6 (ETS variant transcription factor 6)
- BICD2 (BICD cargo adaptor 2)
- ADAM17 (ADAM metallopeptidase domain 17)
- ALDH1A3 (aldehyde dehydrogenase 1 family member A3)
- SLC25A32 (solute carrier family 25 member 32)
- MCL1 (MCL1 apoptosis regulator, BCL2 family member)
- ACADM (acyl-CoA dehydrogenase medium chain)
- SPRY4 (sprouty RTK signaling antagonist 4)
- ZNF706 (zinc finger protein 706)
- ITPRID2 (ITPR interacting domain containing 2)
- ADSS2 (adenylosuccinate synthase 2)
- F2RL1 (F2R like trypsin receptor 1)
- SNRPE (small nuclear ribonucleoprotein polypeptide E)
- STARD13 (StAR related lipid transfer domain containing 13)
- WDR43 (WD repeat domain 43)
- ANXA5 (annexin A5)
- GPR20 (G protein-coupled receptor 20)
- IGF1R (insulin like growth factor 1 receptor)
- PRNP (prion protein (Kanno blood group))
- PUS7 (pseudouridine synthase 7)
- SERPINE1 (serpin family E member 1)
- TAF9 (TATA-box binding protein associated factor 9)
- DSG1 (desmoglein 1)
- DKK1 (dickkopf Wnt signaling pathway inhibitor 1)
- NOL8 (nucleolar protein 8)
- EIF3J (eukaryotic translation initiation factor 3 subunit J)
- EIF3M (eukaryotic translation initiation factor 3 subunit M)
- MCFD2 (multiple coagulation factor deficiency 2, ER cargo receptor complex subunit)
- WDR3 (WD repeat domain 3)
- NEDD4 (NEDD4 E3 ubiquitin protein ligase)
- PLAU (plasminogen activator, urokinase)
- CARD10 (caspase recruitment domain family member 10)
- RTN4 (reticulon 4)
- DUSP5 (dual specificity phosphatase 5)
- RASSF2 (Ras association domain family member 2)
- KLK6 (kallikrein related peptidase 6)
- ARAP3 (ArfGAP with RhoGAP domain, ankyrin repeat and PH domain 3)
- EEF1E1 (eukaryotic translation elongation factor 1 epsilon 1)
- NOLC1 (nucleolar and coiled-body phosphoprotein 1)
- DARS1 (aspartyl-tRNA synthetase 1)
- ATR (ATR checkpoint kinase)
- ARF6 (ARF GTPase 6)
- SDHB (succinate dehydrogenase complex iron sulfur subunit B)
- DNAJC2 (DnaJ heat shock protein family (Hsp40) member C2)
- ZFHX4 (zinc finger homeobox 4)
- OSMR (oncostatin M receptor)
- LIMS1 (LIM zinc finger domain containing 1)
- GNL3 (G protein nucleolar 3)
- KCNK1 (potassium two pore domain channel subfamily K member 1)
- LCE2B (late cornified envelope 2B)
- DCHS2 (dachsous cadherin-related 2)
- EPPK1 (epiplakin 1)
- BICD1 (BICD cargo adaptor 1)
- IER3 (immediate early response 3)
- DELE1 (DAP3 binding cell death enhancer 1)
- TM4SF1 (transmembrane 4 L six family member 1)
- PAWR (pro-apoptotic WT1 regulator)
- CHSY1 (chondroitin sulfate synthase 1)
- ASAP1 (ArfGAP with SH3 domain, ankyrin repeat and PH domain 1)
- ATG3 (autophagy related 3)
- EFCC1 (EF-hand and coiled-coil domain containing 1)
- PEG10 (paternally expressed 10)
- IL11 (interleukin 11)
- AZIN1 (antizyme inhibitor 1)
- LY6H (lymphocyte antigen 6 family member H)
- CCN2 (cellular communication network factor 2)
- IFNA6 (interferon alpha 6)
- AKAP1 (A-kinase anchoring protein 1)
- WDR12 (WD repeat domain 12)
- THUMPD2 (THUMP domain 2 tRNA and snRNA guanosine methyltransferase)
- TAF4B (TATA-box binding protein associated factor 4b)
- DUSP6 (dual specificity phosphatase 6)
- SPATS2L (spermatogenesis associated serine rich 2 like)
- GLRX (glutaredoxin)
- SAMD4A (sterile alpha motif domain containing 4A)
- DOK5 (docking protein 5)
- GNG12 (G protein subunit gamma 12)
- FZD6 (frizzled class receptor 6)
- UBE2K (ubiquitin conjugating enzyme E2 K)
- OR1F2P (olfactory receptor family 1 subfamily F member 2 pseudogene)
- SEH1L (SEH1 like nucleoporin)
- IBA57 (iron-sulfur cluster assembly factor IBA57)
- IARS1 (isoleucyl-tRNA synthetase 1)
- RB1 (RB transcriptional corepressor 1)
- NFKBIE (NFKB inhibitor epsilon)
- CASP8 (caspase 8)
- FNDC3A (fibronectin type III domain containing 3A)
- IL36G (interleukin 36 gamma)
- RAP1A (RAP1A, member of RAS oncogene family)
- CSGALNACT2 (chondroitin sulfate N-acetylgalactosaminyltransferase 2)
- CD55 (CD55 molecule (Cromer blood group))
- RPS6KA3 (ribosomal protein S6 kinase A3)
- EEF1B2 (eukaryotic translation elongation factor 1 beta 2)
- KHDRBS2 (KH RNA binding domain containing, signal transduction associated 2)
- GDF10 (growth differentiation factor 10)
- NOAZFP (nucleolar atypical zinc finger)
- AKT3 (AKT serine/threonine kinase 3)
- DDA1 (DET1 and DDB1 associated 1)
- C1QBP (complement C1q binding protein)
- RIOX2 (ribosomal oxygenase 2)
- PLAT (plasminogen activator, tissue type)
- RB1CC1 (RB1 inducible coiled-coil 1)
- CNIH3 (cornichon family AMPA receptor auxiliary protein 3)
- SMYD2 (SET and MYND domain containing 2)
- ARHGAP29 (Rho GTPase activating protein 29)
- SPIN1 (spindlin 1)
- ARFGEF2 (ARF guanine nucleotide exchange factor 2)
- UGP2 (UDP-glucose pyrophosphorylase 2)
- ERC1 (ELKS/RAB6-interacting/CAST family member 1)
- CPN1 (carboxypeptidase N subunit 1)
- NAA35 (N-alpha-acetyltransferase 35, NatC auxiliary subunit)
- ELOVL2 (ELOVL fatty acid elongase 2)
- DDC (dopa decarboxylase)
- LAD1 (ladinin 1)
- PSMD7 (proteasome 26S subunit, non-ATPase 7)
- ALPK1 (alpha kinase 1)
- POLR2K (RNA polymerase II, I and III subunit K)
- SREK1 (splicing regulatory glutamic acid and lysine rich protein 1)
- RAB1A (RAB1A, member RAS oncogene family)
- INHBB (inhibin subunit beta B)
- ODR4 (odr-4 GPCR localization factor homolog)
- NOP16 (NOP16 nucleolar protein)
- PTH2R (parathyroid hormone 2 receptor)
- RABGGTB (Rab geranylgeranyltransferase subunit beta)
- EGR2 (early growth response 2)
- IARS2 (isoleucyl-tRNA synthetase 2, mitochondrial)
- CA6 (carbonic anhydrase 6)
- ARTN (artemin)
- ZC3H7A (zinc finger CCCH-type containing 7A)
- FGFBP1 (fibroblast growth factor binding protein 1)
- GJB3 (gap junction protein beta 3)
- TRIO (trio Rho guanine nucleotide exchange factor)
- IDH3A (isocitrate dehydrogenase (NAD(+)) 3 catalytic subunit alpha)
- FOSL1 (FOS like 1, AP-1 transcription factor subunit)
- SS18 (SS18 subunit of BAF chromatin remodeling complex)
- CCT5 (chaperonin containing TCP1 subunit 5)
- SPN (sialophorin)

Decreased expression (192):
PYCR1, BSCL2, INTS5, PSMD3, ESPL1, PIMREG, CHIA, CCL5, WRAP53, RNASEL, MYL1, USP21, MNX1, GSDMB, DCTN2, RPA2, INTS15, GPATCH1, NUDCD3, UBE2L3, RECQL4, CCNF, SLC26A10P, ERLIN1, KIF4A,
ZNF646, NCAM1, C1orf159, RAB26, RBM42, CDCA8, SNX6, ANKMY2, MFN2, EIF2AK2, STARD3, PRUNE1, STIM1, INPP5J, CDC25A, GPR18, CHD8, SNPH, ZFP36L2, RNF40, NDUFB11, FOXM1, HSD17B10, MAGED1, PIK3CB,
KLRD1, KIF2C, KLHL22, PTOV1, TARP, WRAP73, PLK1, SF3B2, LMAN2L, CCDC81, ANKRD13C-DT, DDHD2, TBX21, NARF, ZBTB5, KIF22, IFT122, PRKAA2, HTR6, RABGGTA, MS4A3, SF3B3, VPS33B, IL18RAP, UBE4B,
ADGRG3, CCT7, POLB, CLSTN1, SKIC2, USP47, SPAG5, COPZ1, PTGDR, SLC22A17, ZDHHC4, KLRC3, VPS4A, PGAP3, POLR2A, DNAJC11, DEXI, ZBTB48, CDC34, CENPT, RHAG, SELENBP1, FGD1, CASC3, GTF3C1,
AK1, SAMM50, ZNF254, SUGP1, PPP6R3, ABCB8, SETMAR, GNAL, FAXDC2, TACC3, CTSW, HBQ1, IRX5, FAM53B, TROAP, PSRC1, PLCD1, CXCL3, TRAFD1, DNAJC4, CDC20, PYHIN1, NCAPH, ADRA1B, ALAS2,
CDK12, APBA2, RALY, KDM1A, NBAS, TARBP2, KIAA0930, ALG6, MAP2K2, AURKA, SLC6A8, CEP131, CXXC1, HMGN3, CDK5, DEFA4, VAV1, FASTK, XKR8, TNFSF13, BUB1, S100A8, ZNF862, DPF2, TMEM132A,
ARL2, THRA, APMAP, CENPA, M6PR, PF4V1, CLASP2, KCTD2, VDAC3, CRYGB, FANCG, GRHPR, CEACAM7, PRKCSH, FOCAD, TFIP11, TXN2, ICMT, B4GALT3, MIOS, CASP9, YKT6, GYS1, VPS39, OTUB1,
POLD2, RTN3, OGFOD2, FXR2, MRNIP, TTI2, PRPF8, CAMP, KIFC1, CD6, FKBPL, CACNA2D2, TBK1, TTC38, DCTN3, TRIM28, RBM14
